# TRIO

Organism: Homo sapiens
Source: Harmonizome dataset LINCS L1000 CMAP CRISPR Knockout Consensus Signatures
Set type: gene perturbation
Association: gene-gene associations by differential expression of gene A following perturbation of gene B
Measurement: gene expression by L1000 assay

trio Rho guanine nucleotide exchange factor.  (NCBI Entrez Gene Database, 7204)

Increased expression (250):
CA2, SERPINA1, NID1, KLK10, PELI1, TCN1, PDZK1IP1, LSM5, RGS5, ITGA6, CLEC2B, RAPGEF5, STC1, GRB7, CYP4B1, S100A12, RCBTB2, PID1, FKBP4, TSPAN7, CD1E, GBP2, IFI44, COL14A1, NDC1,
MCTP1, XIC, GAB2, CD93, CRISP3, DEFB1, HEATR1, TLR4, TMEM176B, BIRC3, H2BC5, ZEB1, CANX, PDGFD, AQP1, H2AC6, GATM, SPINK1, FGL2, ADIRF, H2BC9, THBD, ALDH3B2, RASA4, ARNT2,
FOSL2, LPAR6, DPYD, CD40, PRTN3, BICC1, CFD, PMAIP1, PIGB, NLGN4X, CASP10, PCSK5, REG1A, RGCC, MAP4K4, FOXN3, ANPEP, PDZK1, ALDH1A1, PELI2, GNAQ, H1-2, PLAU, VWF, MAN1A1,
HCRT, EGR1, PRAME, ASNS, IL1R2, RAB21, SCGB1D2, SUPV3L1, AHNAK, KCTD12, APBB2, MX1, HSPA6, SLC3A1, KLK11, KLK8, MTUS1, CFI, MYRF, FXYD2, COL15A1, FGB, BACH1, IL13RA1, AMMECR1,
VNN1, ITSN1, HIC2, MAL, EXOC5, EDNRB, IVNS1ABP, FRZB, NBN, SCGB2A1, ATP6V1C1, IFI16, FRY, PKP2, PTEN, ALDOB, CPB1, PRKCA, SST, SEL1L, DENND1B, COXFA4L2, CD200, CMAHP, MDFIC,
SERPINB9, YWHAH, APOL1, ELANE, PTBP2, ADAM28, ACVR1B, OXA1L, SLC25A13, DDX21, PTGER2, GRK5, AHNAK2, MX2, FZD6, XK, DMTF1, CXCL1, CLIC5, AKR1B10, CAV1, KCNJ15, GALC, ASRGL1, NDRG1,
RTN4, GABRE, MAFB, CD1D, SLC7A11, OSBPL11, MNDA, TLR2, FABP4, NMU, PALMD, SIRPA, ZNF395, EEF1A2, PPP1R3C, SLC31A2, HNRNPA1, RABGGTB, IRAK3, CPQ, ADM, LGALS2, SPOP, GATA6, ACKR1,
RTN1, ANO1, CDC42EP3, PDE2A, UBA6, DNA2, INSR, TFAP2C, ORC1, GNA13, DDX3X, MMP10, AGPS, FNDC3A, YOD1, VCAN, LGALS13, REG1B, ATF3, DAXX, SCGB2A2, HSPH1, EML4, MGLL, ADGRL4,
CD1B, CLCA4, MEN1, KLF11, IL15, CDKN2C, MIEF1, FRS2, GIMAP6, AZIN1, TNFSF10, APOB, CD36, ZFP36L2, NTRK2, APOBEC3A, CHGB, NR1H4, NPL, CCR2, ST3GAL6, LMO2, AKR1C3, CGRRF1, IL1R1,
FLT1, IDH3A, LGALS4, CDC27, HLA-DQA1, GALNT6, MED1, ZNHIT6, ASAP1, CLEC4A, DLD, GASK1B, CRYAB, PBX2P1, APOL2, TM4SF1, TADA2A, KPNA4, F2RL1, HEPH, GIMAP4, NCF2, TFPI2, MID1IP1, REG3A

Decreased expression (250):
PCNA, HOPX, DSP, GNAS, FPGS, KRT7, TUBB4B, ENC1, CLDN4, H2AX, LTF, PCLAF, RPS4Y1, ZNF91, SPINK2, ZIC1, TXNDC9, NPY, TSPAN13, CXCL13, CD81, HACD1, ABHD17A, MAP7, BASP1,
GINS1, BMERB1, TYMS, GPX1, POLR2L, ABAT, PKIG, PRKCZ, DEGS1, GPX4, FAM162A, STK39, HPGD, FUCA1, CKS2, AMH, TIMM8B, IFITM3, SCAND1, ZBTB38, ECM1, KRT18, LPCAT1, PYCARD, COG7,
NDRG3, PCP4, CYB5A, LSM4, PHLDA2, SEMA3C, ANXA6, PHACTR2, CTSB, CLDN3, ICA1, ZNF160, FAM30A, GTF2H3, ATP8B1, APMAP, SNRPB, LSM7, NRN1, MOXD1, ERMP1, NVL, RPS27L, FXYD3, MXRA7,
PTPRCAP, COX5A, CYBA, DEAF1, HMGCS1, SFN, STK10, PDCD6, DYNLT1, SLC5A6, ALDH1A3, E2F2, MYO6, CEMIP, GALNT7, CLIC3, PPP1CA, MMP9, IFITM2, HMGB3, SLCO2B1, MAPT, CD9, ADRB2, PERP,
FCMR, SEPTIN11, PTTG1, GLT8D1, MICAL2, DSTN, MLF1, INPP4B, MAGED1, ARL6IP5, REEP1, HAMP, RALY, MRPL23, MBL2, CTSK, CHI3L2, SMYD3, GLO1, PPP4C, BIN1, MPG, SYT17, MYBPC1, MRPL17,
LRBA, KDM5D, COMT, ENDOG, KCNS3, GSTO1, FBN2, SYT1, AGAP1, TMEM106B, CD79B, BPIFA1, SH3GLB2, NELFCD, AK1, SIRT3, ALDH3A2, TIPRL, NPIPB3, SASH3, PPIC, KIF1A, ABHD2, SSNA1, CD320,
NEBL, GIPC1, CEL, SERPINE2, NELL1, CENPU, PDLIM3, ORAI3, MYL6B, CST7, GINS2, ENTPD6, IL2RB, AMIGO2, AQP4, GOLPH3, RGS1, NT5DC2, S100B, RRBP1, SNX5, CDK2AP1, CDH3, ABHD11, SNRPG,
DYNLL1, SAC3D1, IKBKE, BRD3, QPRT, PIN1, MSMO1, SNAP25, ALOX15B, CGA, RAP2A, NXT1, GFAP, PDE4DIP, NKX2-2, ENOPH1, ZNF721, NKX3-1, TSKU, TALDO1, TSPAN4, TARP, RIC8A, TBC1D4, GTF2H5,
TSPO, NDUFB1, GAMT, P4HA1, FSTL1, SCD5, SEC13, NUSAP1, ATP2B4, AKR7A2, MTCH2, SNCA, DUT, PHYH, NDUFS6, MYO7A, SIGIRR, NAP1L4, HAUS2, TRIM16, PRR11, IFT25, MLPH, TTC38, TMBIM4,
CDYL, CAPG, NR2F1, PLOD2, DHFR, IFI6, STK25, BCAS4, HDLBP, DHRS1, UBL3, BOLA1, CYP1A2, BLCAP, UQCR11, IDH3B, DCTPP1, GNG10, EIF4A3, CACNA1A, EFNB2, MCM6, RPA3, MEG3, BATF

Link: https://ncbi.nlm.nih.gov/gene/7204
